Organism: Homo sapiens
Source: Enrichr library Sciplex Drug Perturbation Signatures 2025
Set type: genes differentially expressed after treatment with a drug or compound
Resource: https://jaspar.elixir.no/

Up-regulated or higher (500):
ABHD12 ABHD2 ABHD3 ABL1 ACTG1 ACTN1 ACTN4 ADAM9 ADIPOR2 AFG2A AGO3 AGR2 AGTPBP1 AKR1B10 AKR1C2 AKR1C3 ALCAM ALDH3A1 ANKRD33B ANP32B ANXA2 ANXA5 AOPEP AP2B1 APRT
ARHGAP10 ARHGAP11B ARHGDIA ARK2N ARL4C ARPC2 ARPC3 ASPM ATL3 ATP2A2 ATP5F1E ATP5MC1 ATP6V0A1 ATP6V0D1 AURKA AZIN1 BAZ2B BCL2L1 BLVRB BMPR1A BRCA1 BRI3BP BRIP1 BSG BTBD1
BTBD7 CACNA2D1 CADM1 CALR CAMKMT CAND1 CANX CASK CAVIN1 CCND1 CCT3 CD151 CD164 CDC50A CDK17 CEACAM6 CEBPZ CENPC CENPE CENPF CEP128 CHD4 CIZ1 CLDN2 CLEC16A
CLIC4 CLIP1 CLTC CLTCL1 CLU CMSS1 CNIH4 CNTROB COA1 COL4A3 COL4A4 COPB1 CORO1C COX6A1 COX8A CPNE4 CREB1 CSGALNACT1 CSNK1G3 CTDSPL CTNNA1 CYP2S1 DCAF7 DCUN1D4 DDX17
DDX24 DENND5B DENR DGKG DHCR7 DHX15 DHX9 DIAPH1 DIPK1A DLG5 DMXL2 DNA2 DOCK7 DST DYNC1LI1 ECE1 ECT2 EDEM2 EFL1 EFTUD2 EIF2S1 EIF3B EIF4A1 EIF5AL1 ELF3
ELOVL1 ELOVL6 EMC8 EMP3 ENO1 ENSA ERBIN ERC2 ERH ETNK1 EXOSC2 EYA3 FADS2 FAF2 FAM135A FANCC FBXO17 FEZ2 FGB FGFR4 FKBP1A FLNA FLNB FNBP4 FRS2
FTH1 FTL FUBP3 GALNT14 GANAB GAPDH GART GCC2 GCN1 GCNT3 GGA3 GGCX GINS1 GLG1 GLIS3 GMEB1 GNAQ GNG12 GNPDA1 GOLGA4 GOLT1A GPATCH2 GPBP1 GPHN GPRC5A
GPX2 GSR GTF3C1 HACD3 HADHA HADHB HCFC1 HDAC4 HMG20A HMMR HOMER2 HSP90AA1 HSP90B1 HSPA5 HSPH1 IGF2BP1 IGSF11 INHBB INTS13 IPO7 IPO9 ITGA6 ITGAV ITGB1 ITGB5
ITM2C JPT1 KANSL1 KAT6A KCTD1 KDELR1 KIF11 KIF14 KIF18A KIF1B KIF4A KMT2A KPNA3 KPNB1 KRT18 KRT7 KRT8 KRT81 KTN1 LANCL1 LAPTM4B LASP1 LCORL LDLR LGALS3BP
LIMCH1 LMAN2L LMNA LMTK2 LOC112694756 LPCAT1 LRP10 LRP8 LSM14A LTAP1 MALT1 MAN2A1 MAP4K4 MAP7 MAPKAP1 MARCHF7 MAVS MBOAT7 MCPH1 MCU MED12 MED29 MEIS2 MELK MESD
MFSD12 MGST1 MICU1 MKI67 MLEC MLLT3 MPDU1 MPP3 MRPL13 MRPS34 MRRF MRTFA MSH2 MTCL2 MTUS1 MUC5AC MUC5B MYADM MYO10 MYO1B MYO1E NAA16 NCAPD2 NCEH1 NCKAP1
NCOR2 NDE1 NDUFB10 NEB NECTIN2 NECTIN3 NGLY1 NHERF2 NME1 NNMT NONO NOTCH3 NPDC1 NRCAM NSD1 NSRP1 NUCKS1 NUP107 NUP214 NUSAP1 NXPE3 OSBP PA2G4 PAPPA PARN
PATJ PAWR PBX3 PCDHGA5 PCLAF PCM1 PCSK7 PDIA4 PDXK PFN1 PGPEP1 PGRMC1 PHACTR2 PHLDB2 PKM PLEC PLEKHB2 PLOD1 POLK PON2 POTEF POU2F1 PPIA PPIB PPP1R12A
PPP3CA PPP6R3 PRC1 PRDX5 PRIM2 PRKD2 PRPF31 PRPF38B PRR11 PRRC2C PSMA1 PSMB7 PSMD1 PTPDC1 PTPRJ PYGB QKI RAB10 RAB35 RAD51B RAD54L2 RAI1 RALY RANBP10 RBBP4
RBM25 RC3H2 RDX RFWD3 RHOBTB1 RMND1 RNF213 RNF24 RNPEPL1 RPL12 RPL15 RPL19 RPL27 RPL27A RPL28 RPL31 RPL32 RPL35 RPL37A RPL39 RPL4 RPL6 RPLP1 RPLP2 RPN2
RPS11 RPS2 RPS29 RPS3 RPS6 RPS7 RRBP1 RRM1 RRM2 RTN3 S100A10 S100A6 SCAF1 SCAF11 SCD SCGB1D1 SEC24A SEC61A1 SECISBP2 SENP6 SEPTIN10 SERPINA2 SETD5 SETX SFTPA2
SHC1 SHCBP1 SLA2 SLC12A2 SLC1A5 SLC2A1 SLC38A1 SLC41A2 SLC7A5 SLC9A8 SMAD3 SMC3 SMC4 SMIM14 SMYD3 SMYD4 SNAP25 SNF8 SNRPB SOCS4 SPATS2L SPECC1 SPTBN1 SRFBP1 SRP72
SRRM1 ST13 STAG2 STK24 STOM SUGP2 SUMF2 SUPT5H TAX1BP1 TBC1D5 TEAD1 TFDP2 TGFBR2 TGM2 TGOLN2 TIMELESS TK1 TKT TLE5 TM4SF1 TMBIM6 TMED3 TMEM97 TMPO TMSB10
TMSB4X TMX1 TNPO3 TNRC18 TOMM22 TOP2A TPI1 TPM3 TPT1 TPX2 TRA2A TRAM1 TRIM33 TSPAN4 TTC7A TTLL4 TUBA1B TXN2 UBA2 UBAP2L UBC UBE2D3 UBE3C UBL4A UBTF
UBXN4 UGGT2 UPF2 USP7 VDAC1 VEZT VIM VIRMA VMP1 VPS35 WDPCP WDR59 WSB2 XBP1 XPO6 YIF1B YME1L1 YWHAB YY1 ZC3H7B ZC3H8 ZC3HAV1 ZDHHC5 ZNF292 ZNF562

Down-regulated or lower (500):
ABCC1 ABCC2 ABCC3 ABCC4 ABLIM1 ABR ACACA ACBD6 ACIN1 ACVR1 ACYP2 AGAP1 AGFG1 AGPS AHNAK AKAP10 AKR1B1 AKT3 ALDH1A1 ALDH3A2 AMBRA1 ANAPC5 ANK3 ANKH ANKRD17
ANO10 ANTXR1 ANXA4 ARHGAP12 ARHGAP21 ARHGAP26 ARHGAP5 ARHGEF3 ARHGEF9 ARID1A ARPP19 ASCC3 ASH1L ATG7 ATP13A3 ATRN ATRX ATXN1 ATXN3 AUTS2 AXL BCAR3 BCAS3 BICC1 BICD1
BIRC6 BLTP1 BMPR2 BPTF BTBD9 CA12 CACNA1D CALD1 CAPNS1 CARD8 CARMIL1 CASC3 CBFB CCDC91 CCNT2 CCNY CCNYL1 CD46 CDC42BPA CENPP CFLAR CHCHD3 CHD9 CHFR CHORDC1
CLASP1 CLIP2 CNKSR3 CNOT2 CNTNAP3B COL4A5 COMMD10 CPLANE1 CPLX2 CPT1A CRK CTCF CTSL CUEDC1 CUL4A CUX1 CYB5B CYP20A1 CYP24A1 CYRIB DAND5 DAPK1 DDX6 DENND1A DENND4A
DENND4C DGLUCY DHX32 DIAPH2 DIAPH3 DIP2A DNAAF9 DNASE1L1 DNM1 DNM2 DOCK1 DOT1L DPY19L1 DROSHA DYNLT1 ECPAS EFNA5 EHBP1 EIF2AK1 EIF2S2 EIF4G3 EIPR1 ELF2 ELP4 ENAH
EPB41L1 ERC1 ERCC6L2 ERI3 ERMP1 ERO1A ETF1 ETFA EVC EVI5 EXOC6 FAF1 FAM107B FAM114A1 FAM168A FAT1 FBXL17 FBXL20 FBXO11 FBXO42 FCGBP FCHSD2 FDPS FGD4 FGD6
FGFR1 FGL1 FLVCR1 FMNL2 FN1 FNDC3A FNDC3B FOXP1 FRMD3 FSTL4 FTO GALM GCNT2 GLI2 GLYR1 GNA11 GNB1 GOLGB1 GPATCH2L GPCPD1 GPD2 GPR135 GPR39 GPRC5C GRAMD1A
GRAMD1B GRID1 GTF2F2 H3-3B HAVCR1 HDGF HEATR5A HELZ HERC2 HIP1 HLTF HNRNPF HNRNPM HOOK3 HS2ST1 HSPB1 HUWE1 IFT81 IGF1R IGFBP4 IL18 IL6ST IMMP2L INO80 IQGAP2
ITFG2 KANSL3 KAT6B KDM2A KDM6A KIAA0232 KIAA1671 KIF16B KIF21A KIFC3 KMT2C KMT5B KYNU LARP4B LCLAT1 LDHA LGR4 LHFPL2 LPP LRIF1 LRIG1 LRMDA LRPPRC LRRFIP2 LYRM4
MACROD2 MAGI2 MAML3 MAN1A2 MAP3K13 MAP3K2 MAU2 MBD5 MECP2 MED13L METTL16 MGA MIA2 MKLN1 MLPH MNT MPG MPHOSPH9 MSI2 MTHFD1L MTOR MTPN MUSK MYO18A MYO1D
NBEA NBEAL1 NBR1 NCOA3 NCOA7 NCOR1 NEDD4 NEDD4L NETO2 NF1 NFAT5 NFIA NFKB1 NINL NQO1 NR6A1 NRDC NRG1 NTN4 NUFIP2 NUP160 NUP88 NVL OGFOD1 OPA3
ORAI2 OSBPL3 OSBPL8 OTUD7B P4HA1 PABPC1 PACSIN2 PANK3 PCDH9 PCDHB16 PCNX2 PCNX4 PCSK6 PDAP1 PDE3A PDE4D PDE8A PDLIM5 PDSS2 PGGT1B PHB2 PHF20 PHF21A PHGDH PHYKPL
PIBF1 PIK3C2A PIK3C3 PIKFYVE PITPNC1 PITRM1 PLAUR PLCB4 PLD5 PLEKHA7 PLEKHH2 PLK2 PM20D1 POC1B PPCDC PPP1R12B PPP2R5E PRDX1 PRG2 PRKAR2A PRKD3 PRKDC PRKRIP1 PRPF8 PRRC2B
PSD3 PSEN1 PSMC4 PSMD11 PTBP3 PTGES2 PTGR1 PTK2 PTPRF PTPRK PTPRS PUM2 PUS7 PYGL RAB27B RAB2B RABGAP1L RACK1 RALGAPA1 RANBP17 RAP1B RASA2 RASEF RBFOX3 RBM19
RBM33 RBM39 RBM6 RERE REV3L RHBDD3 RHOBTB3 RHPN2 RIN2 RIOK3 RNF145 RNF149 RNF168 RNF170 RNF19A RNF38 ROBO1 RORA RPL23A RSF1 S100PBP SBF2 SBNO1 SCAPER SCN9A
SEC22A SEMA3C SEPTIN9 SERPINB1 SFMBT2 SFXN5 SH3RF2 SHANK2 SIK3 SINHCAF SIPA1L3 SKIC3 SLC22A3 SLC25A33 SLC25A37 SLC25A43 SLC2A13 SLC35F3 SLC38A2 SLC7A11 SLTM SMAD2 SMCHD1 SNRNP70 SNRPG
SNTB1 SNTB2 SNX14 SOS2 SPAG9 SPATA6L SPIDR SQSTM1 SREBF2 SRGAP1 SSH2 ST3GAL1 ST6GAL2 STAT1 STAU2 STX8 SUCLG2 SVIL SYNE2 SYNJ2 SYNRG SYT1 TACC2 TACC3 TADA2A
TAF15 TASOR2 TBL1X TCF12 TCF25 TENT2 TFCP2 TFPI THRB THSD4 THSD7A TMCC1 TMED10 TMEM117 TMEM192 TMEM245 TMOD3 TMPRSS4 TMTC2 TNRC6A TNS3 TP53 TP63 TPD52 TPM4
TRAPPC9 TRIM37 TRIO TRIP4 TTC28 UBE2E1 UBE2E2 UBE2N UBE3D UBR2 UBR5 UGDH UNC13B USP3 USP33 USP34 USP36 USP42 USP48 UTP20 UTRN VPS13C VPS53 VRK3 VSIG10
VTI1A VWA8 WARS2 WWOX WWTR1 XIAP XRCC6 YAP1 YWHAQ ZBTB20 ZBTB35 ZCCHC7 ZEB1 ZFAND3 ZFAND6 ZFC3H1 ZFYVE9 ZKSCAN1 ZMPSTE24 ZNF138 ZNF33A ZNF346 ZNF567 ZNF609 ZNF780B

Gene set: A549 ENTACAPONE 1ΜM 24H
